Organism: Homo sapiens
Source: Enrichr library LINCS L1000 Chem Pert
Set type: genes differentially expressed after treatment with a drug or compound
Resource: https://clue.io/

Up-regulated or higher (20):
RFX1, CASP6, ATN1, ANXA11, CROCC, CRYGC, SPINK2, CRYGB, CRYGA, IGFBP1, EPAS1, BAX, EVA1B, SNCA, AAK1, HNRNPH2, GYS1, ANK1, RECK, H4C4

Down-regulated or lower (6):
ANK2 CALU DLEC1 NOX4 PPAN PRAME

Gene list: CPC012 VCAP 24H-spb02137-10.0
